Gene list: dithiothreitol
Species: Homo sapiens
Database: Harmonizome dataset LINCS L1000 CMAP Chemical Perturbation Consensus Signatures
Set type: small molecule perturbation
Association: gene-small molecule associations by differential expression of gene following small molecule perturbation
Measurement: gene expression by L1000 assay

Increased expression (2):
- SUV39H1 (SUV39H1 histone lysine methyltransferase)
- TOMM34 (translocase of outer mitochondrial membrane 34)

Decreased expression (4):
MTA1 ZMYM2 TBX2 ETV1
